CPC006 HT29 24H-cot-10b-44.4
Homo sapiens, Enrichr library LINCS L1000 Chem Pert

Set type: genes differentially expressed after treatment with a drug or compound
Resource: https://clue.io/

Up-regulated or higher (240):
SORBS3, ADCYAP1, ESD, PTPRC, TLCD3A, RABL6, ABI2, DR1, CCR9, RTN3, ARID1A, HLF, RAD50, PRKAG2, RAP1GAP, ATP11B, VAV3, MPIG6B, C1QA, CFDP1, CACYBP, POP4, CNKSR1, SMG7-AS1, DCAF6,
LOXL1, CDH3, GPC4, HIGD2A, FOXRED2, TKFC, MAP2K2, CRAT, HNF4G, C2CD5, EPOR, CSF2, NAXD, LINC03124, CYP2E1, CDHR1, LIMCH1, CRBN, CRADD, PMM2, HPRT1, UNC93B1, COX7C, CERS6, CHMP1B,
EPS8L1, ATXN10, ANXA2P1, PWP1, C2CD3, RTCB, FSCN1, CCR2, CNPPD1, EFR3A, EPN2, CORO2B, FAM168B, CREB1, HUS1, DLGAP4, SH3BP5, ACTG1, SLC27A3, DCAF10, GTF2H2B, FBXL14, GUCY1B1, CPD, ESM1,
CCDC59, PTGDR, STIMATE, ARID5B, CCDC106, PTK2B, AASS, ADH5, SPACA9, CPA2, PKP3, HTR5A, CT62, ZNF79, CHEK1, RRP8, TFDP2, ZWINT, CEBPD, ADRA2B, MAIP1, MTMR7, SIRT3, VCL, ATP11A,
C5, DDX28, C11orf71, AKR1C2, GCFC2, CBLL1, PLCE1, FAM53C, EP400, ENPEP, CSHL1, CORIN, DCAF11, CEP76, CSDE1, FAM131B, ANG, COTL1, EPB41L3, CAPN10, GUCY1B2, AVP, AGO2, NOTCH1, EIF3J,
CORT, NCR3, AIMP2, ARHGAP12, IRS4, ZC3H7B, ACSF2, ARHGAP28, ABI3BP, CNPY2, CZIB, BIRC2, ZNF783, VWA7, CAV2, RAC2, CAPN7, CALM1, PACSIN3, CDC14A, SDHAF3, C2CD2L, ASRGL1, EPHA3, APOE,
ANXA2P2, ZWILCH, DSTNP2, CETN1, EIF3M, CCDC144A, BBX, DLEC1, CCL25, GABRB3, BCKDK, DPM2, SSBP2, F13B, TAF1A, BCL6, CCNA2, PAX4, ITGA4, CCND2, MPC2, GTSE1, CACNG4, AKR1A1, ADCY2,
TM9SF2, HIGD1B, AKIRIN2-AS1, CAV3, COLGALT2, KLHDC2, MEIS3P1, BCL10, NBR1, DNAJC6, ANP32A, SNCA, EYA1, C6orf47, ITPR1, ESR2, FBXL12, POU5F1P4, RPAIN, LMO4, EDA, ACTN2, PLS1, BAP1, ADD1,
CDC45, ARHGEF3, COL1A1, GALR2, CTBP1, KIAA0753, HIVEP1, CACNA1D, CFH, CPED1, GTF2F1, FN1, ACOX3, DNMT3L, TAX1BP1, EDEM3, ZNHIT6, ARHGEF15, TRAP1, ZNHIT2, CHEK2, ETHE1, ACTR1A, EZH1, ERLIN1,
CALM3, CCKAR, NOP14-AS1, ANGPT2, JPT2, PRCP, CLDND1, LGALS4, JUN, FSTL3, GTF2H3, AHR, AOX1, TRIM13, C1QB

Down-regulated or lower (252):
JMJD6, ASB1, SKIC2, HFE, GRK3, SLITRK2, ANXA5, LHCGR, ARL6IP4, CORO1A, ADAMTS7, COL4A6, B3GAT3, RREB1, CAPRIN2, EPO, AMD1, NUP133, GABRG2, OPRM1, BBIP1, CEP97, AKR7A3, CDC16, ADGRB3,
RAB27A, CACNB1, PSMG1, CYP1A1, NIBAN1, CD7, BTN3A1, ACRV1, GGA1, DPT, CDH2, FBXW4P1, CD8B, COL5A1, SLC26A1, C14orf93, ATP6V1D, NENF, CDC123, EIF4G1, CCNH, OPLAH, CLEC5A, BBLN, LSR,
SACK1E, TDRD3, RECK, FN1, ACOT7, FOXG1, ITGB4, WASF3, BCL6, AMH, ADRB2, LAMB4, CLSTN1, CREBBP, GPATCH3, DEGS1, ATP8B4, STAT5B, FXYD3, FOXK2, CTAG2, PPP2R5D, CCL18, COA1, CDC27,
FGF2, IGF2R, LHFPL6, FLJ11292, UBE2L6, CHRNA4, ZC2HC1C, DICER1, EFNA4, PRKACA, AGK, ANKRD2, ASB8, LINC00652, ATXN7L1, ADCY1, BCAR3, CLDN11, ATG2B, AJAP1, COL1A1, ADAM3A, CACNA1I, AKR1C1, CABIN1,
CDH18, AKTIP, CTNNA1, CPNE6, PLCB3, TRAPPC6A, ELP5, NT5DC2, CDC14A, LRRC15, CACNA1G, ANKRD36BP2, CHD7, DTNA, ARHGAP25, H2AZ2, CD86, FXYD7, DPP6, HROB, ANKLE2, EXOSC4, CACNG1, YRDC, WNT6,
DNAJC4, AGER, ADGRE3, CRYAB, MACF1, MYL9, DDR1, HPGDS, NOS3, LPGAT1, IFNA2, BBS7, PMS2P3, AMACR, GRIA3, POLG2, CD6, GABPB1, TSPAN4, OXCT1, APBB2, AURKA, CAPN2, MAPKAPK2, CD47,
DAXX, BDH1, CENPQ, ADAM5, FKBP14, AGGF1, BAHD1, ACTR5, ADGRB1, CDHR5, CHST3, TGFBR2, GPX7, DPF2, CASKIN2, TIPARP, METTL4, GOLGB1, CDC25A, DOCK9, B4GALT1, TMT1A, ANXA3, KCNK15, NPRL2,
CACNG2, APOC1, GUCY1A2, ZNF232, EGFR, ARL1, ALX3, CHRNA5, NRSN2, KIF14, DUSP3, CCL22, GFI1B, SPAG7, TMEM242, TXNL4B, ALDOA, PAICS, ACTB, CPOX, PCM1, ARHGAP26, CTTN, RPN1, PRR16,
HIF1AN, C22orf31, PRKACB, CYP2C9, FOLH1, ADK, LRRC41, LAX1, PSMD10, MAP3K12, H2AC8, IKBKE, EID1, TUBB6, ANXA2, CNGB3, CES3, CLPP, NRIP3, HMGCS1, ASTN1, EPB41L1, RASA1, ADAM12, IQGAP1,
DOK2, KIFBP, ADAMTS2, NRAS, ANKHD1, CETP, CEP57, ASGR1, ELAVL4, RETREG1, CRB1, CALU, LHX1, CAPRIN1, AHCYL2, CAPN3, ELF4, CAPNS1, APPBP2, GK, CD164, FAN1, NFIB, ALAD, CHD9,
JMJD7, DOT1L
